Organism: Homo sapiens
Source: Harmonizome dataset LINCS L1000 CMAP Signatures of Differentially Expressed Genes for Small Molecules
Set type: small molecule perturbation
Association: gene-small molecule associations by differential expression of gene following small molecule perturbation
Measurement: gene expression by L1000 assay

Increased expression (58):
- PXDN (peroxidasin)
- ARMCX1 (armadillo repeat containing X-linked 1)
- IRS2 (insulin receptor substrate 2)
- APOD (apolipoprotein D)
- TMT1A (thiol methyltransferase 1A)
- GLRX (glutaredoxin)
- CHI3L1 (chitinase 3 like 1)
- SWAP70 (switching B cell complex subunit SWAP70)
- HSD17B11 (hydroxysteroid 17-beta dehydrogenase 11)
- GLUL (glutamate-ammonia ligase)
- 1060P11.3
- RUBCNL (rubicon like autophagy enhancer)
- NUPR1 (nuclear protein 1, transcriptional regulator)
- OSBPL10 (oxysterol binding protein like 10)
- SORBS1 (sorbin and SH3 domain containing 1)
- MAOA (monoamine oxidase A)
- MTSS1 (MTSS I-BAR domain containing 1)
- BCL11A (BCL11 transcription factor A)
- RPS4Y1 (ribosomal protein S4 Y-linked 1)
- TRIM2 (tripartite motif containing 2)
- HMGB2 (high mobility group box 2)
- DNAJB6 (DnaJ heat shock protein family (Hsp40) member B6)
- LGALS8 (galectin 8)
- CCNG2 (cyclin G2)
- ALOX5 (arachidonate 5-lipoxygenase)
- ARL4C (ARF like GTPase 4C)
- PIKFYVE (phosphoinositide kinase, FYVE-type zinc finger containing)
- TBC1D9 (TBC1 domain family member 9)
- ACKR3 (atypical chemokine receptor 3)
- MME (membrane metalloendopeptidase)
- HPGD (15-hydroxyprostaglandin dehydrogenase)
- VTCN1 (V-set domain containing T cell activation inhibitor 1)
- NEB (nebulin)
- BTN3A3 (butyrophilin subfamily 3 member A3)
- LY75 (lymphocyte antigen 75)
- CAV1 (caveolin 1)
- DCN (decorin)
- FZD10 (frizzled class receptor 10)
- BUB1B (BUB1 mitotic checkpoint serine/threonine kinase B)
- PTPRK (protein tyrosine phosphatase receptor type K)
- CXCL10 (C-X-C motif chemokine ligand 10)
- TPD52L1 (TPD52 like 1)
- INSIG1 (insulin induced gene 1)
- HBP1 (HMG-box transcription factor 1)
- DDX3Y (DEAD-box helicase 3 Y-linked)
- SCN3A (sodium voltage-gated channel alpha subunit 3)
- WDTC1 (WD and tetratricopeptide repeats 1)
- PDE4B (phosphodiesterase 4B)
- SORBS2 (sorbin and SH3 domain containing 2)
- HBB (hemoglobin subunit beta)
- CYB5R2 (cytochrome b5 reductase 2)
- COQ8A (coenzyme Q8A)
- FHL1 (four and a half LIM domains 1)
- SCGB1D2 (secretoglobin family 1D member 2)
- SLC2A5 (solute carrier family 2 member 5)
- KLF11 (KLF transcription factor 11)
- CDO1 (cysteine dioxygenase type 1)
- FABP4 (fatty acid binding protein 4)

Decreased expression (35):
- PPIF (peptidylprolyl isomerase F)
- XIST (X inactive specific transcript)
- CTSC (cathepsin C)
- CDC42 (cell division cycle 42)
- TUBB2A (tubulin beta 2A class IIa)
- GLIPR1 (GLI pathogenesis related 1)
- NUP98 (nucleoporin 98 and 96 precursor)
- NETO2 (neuropilin and tolloid like 2)
- UBE2S (ubiquitin conjugating enzyme E2 S)
- CXCL8 (C-X-C motif chemokine ligand 8)
- PON2 (paraoxonase 2)
- DKK1 (dickkopf Wnt signaling pathway inhibitor 1)
- AMD1 (adenosylmethionine decarboxylase 1)
- S100A10 (S100 calcium binding protein A10)
- EGF (epidermal growth factor)
- PTRH2 (peptidyl-tRNA hydrolase 2)
- NFKBIA (NFKB inhibitor alpha)
- THBS1 (thrombospondin 1)
- PTP4A1 (protein tyrosine phosphatase 4A1)
- IGFBP3 (insulin like growth factor binding protein 3)
- CSNK1A1 (casein kinase 1 alpha 1)
- EGR3 (early growth response 3)
- EDN1 (endothelin 1)
- DEFB1 (defensin beta 1)
- CXCL12 (C-X-C motif chemokine ligand 12)
- TNFAIP3 (TNF alpha induced protein 3)
- CCND1 (cyclin D1)
- SLIRP (SRA stem-loop interacting RNA binding protein)
- TUBA4A (tubulin alpha 4a)
- RRS1 (regulator of ribosome synthesis 1)
- EIF5B (eukaryotic translation initiation factor 5B)
- KRT10 (keratin 10)
- EIF5A (eukaryotic translation initiation factor 5A)
- SRSF6 (serine and arginine rich splicing factor 6)
- ENC1 (ectodermal-neural cortex 1)

Set: BRD-K12906962_DICHLOROBENZAMIL_HA1E_6.0_h_10.0_um
